Organism: Homo sapiens
Source: Harmonizome dataset Carcinogenome Chemical Perturbation Carcinogenicity Signatures
Set type: small molecule perturbation
Association: gene-small molecule perturbation associations by differential expression of gene following small molecule perturbation
Measurement: gene expression by L1000 assay

Increased expression (55):
- CIAO3 (cytosolic iron-sulfur assembly component 3)
- PEX11A (peroxisomal biogenesis factor 11 alpha)
- ABHD6 (abhydrolase domain containing 6, acylglycerol lipase)
- GLRX (glutaredoxin)
- PCK2 (phosphoenolpyruvate carboxykinase 2, mitochondrial)
- NUCB2 (nucleobindin 2)
- ACAA1 (acetyl-CoA acyltransferase 1)
- SNAP25 (synaptosome associated protein 25)
- NR3C1 (nuclear receptor subfamily 3 group C member 1)
- SH3BP5 (SH3 domain binding protein 5)
- AXIN1 (axin 1)
- MEST (mesoderm specific transcript)
- TRIB3 (tribbles pseudokinase 3)
- KRT81 (keratin 81)
- IL15RA (interleukin 15 receptor subunit alpha)
- ANKH (ANKH inorganic pyrophosphate transport regulator)
- EDEM1 (ER degradation enhancing alpha-mannosidase like protein 1)
- NDE1 (nudE neurodevelopment protein 1)
- COMP (cartilage oligomeric matrix protein)
- PRAF2 (PRA1 domain family member 2)
- BDKRB1 (bradykinin receptor B1)
- S100A4 (S100 calcium binding protein A4)
- PRODH2 (proline dehydrogenase 2)
- HMGA2 (high mobility group AT-hook 2)
- DENND2D (DENN domain containing 2D)
- PHGDH (phosphoglycerate dehydrogenase)
- ANPEP (alanyl aminopeptidase, membrane)
- FICD (FIC domain protein adenylyltransferase)
- HSD17B11 (hydroxysteroid 17-beta dehydrogenase 11)
- AQP7 (aquaporin 7)
- ECH1 (enoyl-CoA hydratase 1)
- LGMN (legumain)
- LMAN1L (lectin, mannose binding 1 like)
- MXD3 (MAX dimerization protein 3)
- MT-ND5 (mitochondrially encoded NADH dehydrogenase 5)
- BDKRB2 (bradykinin receptor B2)
- CYBC1 (cytochrome b-245 chaperone 1)
- STAG3 (STAG3 cohesin complex component)
- UBE2L6 (ubiquitin conjugating enzyme E2 L6)
- SCPEP1 (serine carboxypeptidase 1)
- SERHL2 (serine hydrolase like 2)
- STX4 (syntaxin 4)
- DPYS (dihydropyrimidinase)
- PPIB (peptidylprolyl isomerase B)
- DECR1 (2,4-dienoyl-CoA reductase 1)
- GPD1 (glycerol-3-phosphate dehydrogenase 1)
- RDH5 (retinol dehydrogenase 5)
- PAQR4 (progestin and adipoQ receptor family member 4)
- PNPLA3 (patatin like domain 3, 1-acylglycerol-3-phosphate O-acyltransferase)
- FAH (fumarylacetoacetate hydrolase)
- CD19 (CD19 molecule)
- CIRSR (corepressor of RBPJ and splicing regulator)
- ARHGAP25 (Rho GTPase activating protein 25)
- GNAI1 (G protein subunit alpha i1)
- CIB1 (calcium and integrin binding 1)

Decreased expression (100):
CAB39, GRWD1, CRK, FASTKD5, MRPS2, MAPK13, CIAPIN1, PFN1, STMN1, RPS5, CDC45, RPL18, HERC6, MAPKAPK3, GADD45B, DNAJB1, CTNNAL1, ZNF551, RBM14-RBM4, PPP1R26, ALG9, PSMB7, NAT10, NOSIP, ATP6V1G1,
ADRB2, INPP5A, GTF3C4, PRKAG2, ZNF134, EHD4, PMPCA, TSC22D3, PRR15L, ENDOG, OXCT1, EIF3I, RPL36A, RPL35, TIMM10B, RAB11FIP1, SLC44A4, PPID, BCL7B, HSPA1A, PRCP, UQCRFS1, POLE3, RNASE7, RPL11,
COQ2, GLO1, NCBP3, UAP1L1, NDUFA8, PCCB, ZNF211, ABCE1, POLR2D, CRY1, UBA52, NUBPL, SEC16A, RPS19, MAPKAP1, ADGRF5, FRS2, PRPF4, TUBB4B, CCNB2, GUF1, SNRPC, NLRP2B, TMEM38B, NELFB,
HEATR3, EZH2, RPLP2, HAPSTR1, PAEP, MCM3, INTS12, RPL8, PIERCE1, COMMD1, HNRNPM, ECD, RGS2, POLE2, OXSR1, SEMA4D, OXA1L, UQCR10, LBR, RPS29, RPL18A, DCTN5, DMAC2, URM1, PGCKA1

Gene list: CRCGN016_MCF10A.TP53.M_24H:G07
4,4'-methylene-bis(2-chloro?aniline) 97.94 um perturbation at 24 h in MCF10A.TP53.M (Carcinogenome)
